LJP006 HA1E 24H-AZD-8055-0.12
Homo sapiens, Enrichr library LINCS L1000 Chem Pert

Set type: genes differentially expressed after treatment with a drug or compound
Resource: https://clue.io/

Up-regulated or higher (75):
QARS SOX4 ID3 AMOTL2 ADGRG6 TRAPPC6A CAV1 ACD RPS6KA5 MMP11 MFAP2 EIF2S3 ELOVL4 COL3A1 NPDC1 CRIP1 NT5E LAMC2 MTMR11 TMSB15A GABRP LTA4H SCGB2A1 EDN1 SWAP70
MAFF TCF7L2 CDKN1A CAPG ITGB4 SNHG32 CHI3L1 MMP9 GPNMB ACTA2 SFRP4 RPS6KA2 FABP4 EMP1 LOC100272216 ENTREP1 PTEN TRIM2 SLC25A6 ID1 IRS1 BGN CEACAM6 NINL EIF3F
CRIM1 CCND1 KCNJ2 PGLS COL5A2 NAP1L1 CXADR ETHE1 AHNAK2 GSN CTSK ARL4C PRKCQ SERPINF1 HAUS4 ATP9A CAMLG CD44 FCGRT IMPDH2 CA2 SYNE2 NOP53 IRS2 GALC

Down-regulated or lower (84):
UCHL3, TMED2, LMO4, IFI44L, SELENOT, EPHX1, IFIT1, SCARB1, KDELR3, MAGEA12, ME1, PFN2, BAG3, ADAMTS1, MSMO1, SRPRB, CCL2, NAV3, PYCR1, GPX3, ALDOC, PGK1, TMEM100, SORD, GSTM3,
AMMECR1, P4HA2, ASNS, PLOD2, SNX11, ARL1, DBI, FAH, MLLT11, FAM162A, HSPB8, MAL, PON2, UXS1, DDIT4, PSPH, PEG10, LAPTM4B, YARS1, SEC24D, DHCR24, AMD1, CYCS, STC1, ITPR1,
BNIP3, KCNJ16, CTSC, PHGDH, SPAG4, PSAT1, INSIG1, TIMM17A, MAGEA3, GOLT1B, SERPINE2, ADI1, PGM1, IGFBP5, ABAT, ROBO1, ENO1, BAG2, RPS11, IGFBP2, ASPH, P4HA1, BHLHE40, HMGCS1, ITGAE,
LRRC59, GSTA1, IDI1, KDELR2, SSR1, SLC16A3, MAGEA6, PRDX4, ARF4
